LJP006 A549 24H-HG-6-64-01-1.11
Homo sapiens, Enrichr library LINCS L1000 Chem Pert

Set type: genes differentially expressed after treatment with a drug or compound
Resource: https://clue.io/

Up-regulated or higher (58):
PCK2, CES1, CDKN1B, CBS, RBKS, ATF4, RETREG1, ACOX2, RAP1GAP, SLC1A1, TSC22D3, SLC1A4, DDX17, GATD3, BCL6, HEBP1, RPL38, SLC2A3, NR3C1, ASS1, SH3YL1, STC2, BTG1, AGT, TXNIP,
TENM1, PFKL, ASNS, LGALS8, ETV1, CFDP1, DAPK1, TPBG, GPR137B, SLC7A7, MDFIC, CXCL13, SRD5A1, ASAH1, PSAT1, FGG, ADGRG2, PHGDH, IRS2, HPGD, P4HTM, CTH, BEX1, DUSP4, WWC3,
ITPR3, OGT, GPATCH8, VDAC1, PXDN, CHAC1, NELL2, SLC7A11

Down-regulated or lower (44):
DLK1 TUBB4B MSX1 SPARCL1 DDX39A GRB7 CDC25A GNAS PSMD12 GAGE3 IGL PPIF CSE1L NRIP1 KRT5 LAPTM4B TFRC FABP4 DKK1 CCNE1 S100A2 PEG10 LTF HMGCS1 KPNA2
CYTL1 HLA-DRA EIF5B SFN AURKA SEMA3C CA2 GABRP CD59 TOR1A COL6A3 LYZ EIF4E THBS1 KRT6B CCL2 BMP4 COL1A1 PRAME
